Organism: Homo sapiens
Source: Harmonizome dataset Tahoe Therapeutics Tahoe 100M Perturbation Atlas
Set type: drug perturbation
Association: gene-drug perturbation associations by differential expression of gene following drug perturbation
Measurement: gene expression by RNA-seq

Increased expression (100):
- FN1 (fibronectin 1)
- NRG1 (neuregulin 1)
- HLA-B (major histocompatibility complex, class I, B)
- STC2 (stanniocalcin 2)
- HSP90B1 (heat shock protein 90 beta family member 1)
- PTMA (prothymosin alpha)
- P4HB (prolyl 4-hydroxylase subunit beta)
- ASPH (aspartate beta-hydroxylase)
- SLC5A3 (solute carrier family 5 member 3)
- ENO1 (enolase 1)
- TPT1 (tumor protein, translationally-controlled 1)
- LMNA (lamin A/C)
- RPL26 (ribosomal protein L26)
- MRPS6 (mitochondrial ribosomal protein S6)
- B2M (beta-2-microglobulin)
- NAMPT (nicotinamide phosphoribosyltransferase)
- CANX (calnexin)
- CALR (calreticulin)
- LIMCH1 (LIM and calponin homology domains 1)
- RAI14 (retinoic acid induced 14)
- HLA-A (major histocompatibility complex, class I, A)
- ERO1A (endoplasmic reticulum oxidoreductase 1 alpha)
- RPL37A (ribosomal protein L37a)
- ATP1B1 (ATPase Na+/K+ transporting subunit beta 1)
- SQSTM1 (sequestosome 1)
- RPS27 (ribosomal protein S27)
- SOX4 (SRY-box transcription factor 4)
- RPS3 (ribosomal protein S3)
- TMSB10 (thymosin beta 10)
- NUCKS1 (nuclear casein kinase and cyclin dependent kinase substrate 1)
- RPL35A (ribosomal protein L35a)
- ZFP36L1 (ZFP36 like 1 zinc finger CCCH-type)
- HMGA2 (high mobility group AT-hook 2)
- IFI27 (interferon alpha inducible protein 27)
- SFRP1 (secreted frizzled related protein 1)
- ACTG1 (actin gamma 1)
- DDIT4 (DNA damage inducible transcript 4)
- TENM4 (teneurin transmembrane protein 4)
- TMSB4X (thymosin beta 4 X-linked)
- RPL23 (ribosomal protein L23)
- RPS8 (ribosomal protein S8)
- LY6E (lymphocyte antigen 6 family member E)
- SFTPA2 (surfactant protein A2)
- GRB10 (growth factor receptor bound protein 10)
- CTSD (cathepsin D)
- TRIO (trio Rho guanine nucleotide exchange factor)
- RPS12 (ribosomal protein S12)
- SERPINE2 (serpin family E member 2)
- FAM13A (family with sequence similarity 13 member A)
- MYH9 (myosin heavy chain 9)
- RPL18 (ribosomal protein L18)
- HMGA1 (high mobility group AT-hook 1)
- RACK1 (receptor for activated C kinase 1)
- CDH11 (cadherin 11)
- RPL13A (ribosomal protein L13a)
- KCNQ5 (potassium voltage-gated channel subfamily Q member 5)
- FLNB (filamin B)
- SLC25A37 (solute carrier family 25 member 37)
- RPS27A (ribosomal protein S27a)
- IGFBP5 (insulin like growth factor binding protein 5)
- KCNMA1 (potassium calcium-activated channel subfamily M alpha 1)
- LOC102724023 (glutamine amidotransferase class 1 domain containing 3B)
- CADM1 (cell adhesion molecule 1)
- EEF1G (eukaryotic translation elongation factor 1 gamma)
- RPS29 (ribosomal protein S29)
- TPI1 (triosephosphate isomerase 1)
- VEGFA (vascular endothelial growth factor A)
- DNAH5 (dynein axonemal heavy chain 5)
- TPM3 (tropomyosin 3)
- S100A9 (S100 calcium binding protein A9)
- RPL36 (ribosomal protein L36)
- HILPDA (hypoxia inducible lipid droplet associated)
- PLCB1 (phospholipase C beta 1)
- HDGF (heparin binding growth factor)
- RPL8 (ribosomal protein L8)
- AHNAK (AHNAK nucleoprotein)
- CTSB (cathepsin B)
- RPS25 (ribosomal protein S25)
- RPS21 (ribosomal protein S21)
- CAMK1D (calcium/calmodulin dependent protein kinase ID)
- IRS2 (insulin receptor substrate 2)
- IFRD1 (interferon related developmental regulator 1)
- MYOF (myoferlin)
- UGCG (UDP-glucose ceramide glucosyltransferase)
- PPP1R15A (protein phosphatase 1 regulatory subunit 15A)
- IFI6 (interferon alpha inducible protein 6)
- SF3B2 (splicing factor 3b subunit 2)
- SLC2A3 (solute carrier family 2 member 3)
- TPD52 (tumor protein D52)
- FOSB (FosB proto-oncogene, AP-1 transcription factor subunit)
- DPYD (dihydropyrimidine dehydrogenase)
- ZNF292 (zinc finger protein 292)
- MCL1 (MCL1 apoptosis regulator, BCL2 family member)
- ARL4C (ARF like GTPase 4C)
- PDIA6 (protein disulfide isomerase family A member 6)
- RPH3AL (rabphilin 3A like (without C2 domains))
- TANC2 (tetratricopeptide repeat, ankyrin repeat and coiled-coil containing 2)
- TMED9 (transmembrane p24 trafficking protein 9)
- RPS11 (ribosomal protein S11)
- CALU (calumenin)

Decreased expression (100):
- PTGS2 (prostaglandin-endoperoxide synthase 2)
- GAPDH (glyceraldehyde-3-phosphate dehydrogenase)
- CXCL8 (C-X-C motif chemokine ligand 8)
- ITGA2 (integrin subunit alpha 2)
- EREG (epiregulin)
- EXT1 (exostosin glycosyltransferase 1)
- TBC1D8 (TBC1 domain family member 8)
- TXNIP (thioredoxin interacting protein)
- HIF1A (hypoxia inducible factor 1 subunit alpha)
- CYP1B1 (cytochrome P450 family 1 subfamily B member 1)
- OSMR (oncostatin M receptor)
- CPEB4 (cytoplasmic polyadenylation element binding protein 4)
- PLOD2 (procollagen-lysine,2-oxoglutarate 5-dioxygenase 2)
- ATP2B1 (ATPase plasma membrane Ca2+ transporting 1)
- ZC3H12C (zinc finger CCCH-type containing 12C)
- MAP4K4 (mitogen-activated protein kinase kinase kinase kinase 4)
- NRIP1 (nuclear receptor interacting protein 1)
- NR3C1 (nuclear receptor subfamily 3 group C member 1)
- ZCCHC7 (zinc finger CCHC-type containing 7)
- IL6ST (interleukin 6 cytokine family signal transducer)
- SUCO (SUN domain containing ossification factor)
- RICTOR (RPTOR independent companion of MTOR complex 2)
- CD44 (CD44 molecule (IN blood group))
- FNDC3B (fibronectin type III domain containing 3B)
- SMAD3 (SMAD family member 3)
- ETNK1 (ethanolamine kinase 1)
- B4GALT5 (beta-1,4-galactosyltransferase 5)
- MAP1B (microtubule associated protein 1B)
- MCTP2 (multiple C2 and transmembrane domain containing 2)
- CTNND1 (catenin delta 1)
- RAB31 (RAB31, member RAS oncogene family)
- ZC3H11A (zinc finger CCCH-type containing 11A)
- JMJD1C (jumonji domain containing 1C)
- NRP1 (neuropilin 1)
- ADD3 (adducin 3)
- AP3B1 (adaptor related protein complex 3 subunit beta 1)
- NFE2L2 (NFE2 like bZIP transcription factor 2)
- SMYD3 (SET and MYND domain containing 3)
- CAB39 (calcium binding protein 39)
- PELO (pelota mRNA surveillance and ribosome rescue factor)
- TOP1 (DNA topoisomerase I)
- HS2ST1 (heparan sulfate 2-O-sulfotransferase 1)
- VCL (vinculin)
- MT2A (metallothionein 2A)
- TM9SF3 (transmembrane 9 superfamily member 3)
- AHR (aryl hydrocarbon receptor)
- ANKRD28 (ankyrin repeat domain 28)
- FTL (ferritin light chain)
- ZFC3H1 (zinc finger C3H1-type containing)
- ERBIN (erbb2 interacting protein)
- NIPBL (NIPBL cohesin loading factor)
- TGFBR2 (transforming growth factor beta receptor 2)
- DCBLD2 (discoidin, CUB and LCCL domain containing 2)
- WDR26 (WD repeat domain 26)
- DNM1L (dynamin 1L)
- RPLP1 (ribosomal protein lateral stalk subunit P1)
- NPC1 (NPC intracellular cholesterol transporter 1)
- FAM3C (FAM3 metabolism regulating signaling molecule C)
- PHLDA1 (pleckstrin homology like domain family A member 1)
- HIVEP2 (HIVEP zinc finger 2)
- YWHAZ (tyrosine 3-monooxygenase/tryptophan 5-monooxygenase activation protein zeta)
- COPA (coat protein complex I subunit alpha)
- FBXL5 (F-box and leucine rich repeat protein 5)
- FAF2 (Fas associated factor family member 2)
- CD109 (CD109 molecule)
- CDCP1 (CUB domain containing protein 1)
- MAP3K5 (mitogen-activated protein kinase kinase kinase 5)
- ZNF217 (zinc finger protein 217)
- SIPA1L1 (signal induced proliferation associated 1 like 1)
- OGA (O-GlcNAcase)
- PCNX1 (pecanex 1)
- FBXO28 (F-box protein 28)
- MAP3K2 (mitogen-activated protein kinase kinase kinase 2)
- PTPN12 (protein tyrosine phosphatase non-receptor type 12)
- GPCPD1 (glycerophosphocholine phosphodiesterase 1)
- ITGB5 (integrin subunit beta 5)
- FBXW11 (F-box and WD repeat domain containing 11)
- BRAF (B-Raf proto-oncogene, serine/threonine kinase)
- MAP3K9 (mitogen-activated protein kinase kinase kinase 9)
- THBS1 (thrombospondin 1)
- HUWE1 (HECT, UBA and WWE domain containing E3 ubiquitin protein ligase 1)
- CLTC (clathrin heavy chain)
- PTBP3 (polypyrimidine tract binding protein 3)
- TFPI (tissue factor pathway inhibitor)
- SETD5 (SET domain containing 5)
- RASSF8 (Ras association domain family member 8)
- RESF1 (retroelement silencing factor 1)
- RHOBTB3 (Rho related BTB domain containing 3)
- BLZF1 (basic leucine zipper nuclear factor 1)
- LCORL (ligand dependent nuclear receptor corepressor like)
- FOXP1 (forkhead box P1)
- COG5 (component of oligomeric golgi complex 5)
- ECT2 (epithelial cell transforming 2)
- SSH1 (slingshot protein phosphatase 1)
- FNDC3A (fibronectin type III domain containing 3A)
- GAS2L3 (growth arrest specific 2 like 3)
- ARHGAP5 (Rho GTPase activating protein 5)
- RPS6KC1 (ribosomal protein S6 kinase C1)
- ACTR2 (actin related protein 2)
- FTH1 (ferritin heavy chain 1)

Gene list: Ponatinib_SW 900
Ponatinib perturbation in SW 900 cell line (Tahoe Therapeutics)
